Organism: Homo sapiens
Source: Enrichr library LINCS L1000 Chem Pert
Set type: genes differentially expressed after treatment with a drug or compound
Resource: https://clue.io/

Up-regulated or higher (56):
ACTL8 ADRA2B AGER AHR AKAP13 AKT3 ALDH1L1 APOE ARHGAP11A ARHGEF17 ASCL1 BET1 BHMT2 C11orf71 CA3 CASP6 COL2A1 COMMD4 COMT CREB1 CRISP1 CRLF1 CRYZ CTBP2 CYP2A7P1
DGCR6L DNM1L DTX2 EBNA1BP2 EYA2 FAM182B FUBP1 GET3 GGCX GNL3L HNRNPA3 ID2 IFNW1 IFT74 ISL1 ITGB2 ITGBL1 KCNK5 KCNN4 KIF25 NIPSNAP1 NOX4 PCM1 PEX5L PPFIBP2
PPIA PRCP PTPRO SLC5A6 TGFBR2 ZSCAN5A

Down-regulated or lower (121):
- AAK1 (AP2 associated kinase 1)
- ACTB (actin beta)
- ACTR5 (actin related protein 5)
- ADAM3A (ADAM metallopeptidase domain 3A (pseudogene))
- ADAM5 (ADAM metallopeptidase domain 5 (pseudogene))
- ADRA1A (adrenoceptor alpha 1A)
- AGGF1 (angiogenic factor with G-patch and FHA domains 1)
- ALAD (aminolevulinate dehydratase)
- ALOX12 (arachidonate 12-lipoxygenase, 12S type)
- ALOX12B (arachidonate 12-lipoxygenase, 12R type)
- ANKHD1 (ankyrin repeat and KH domain containing 1)
- ANKLE2 (ankyrin repeat and LEM domain containing 2)
- ANKRD36BP2 (ankyrin repeat domain 36B pseudogene 2)
- ANXA2 (annexin A2)
- ANXA5 (annexin A5)
- APMAP (adipocyte plasma membrane associated protein)
- APOO (apolipoprotein O)
- AQP1 (aquaporin 1 (Colton blood group))
- ARAP3 (ArfGAP with RhoGAP domain, ankyrin repeat and PH domain 3)
- ARL1 (ARF like GTPase 1)
- ARMC8 (armadillo repeat containing 8)
- ARSB (arylsulfatase B)
- ASB4 (ankyrin repeat and SOCS box containing 4)
- ASRGL1 (asparaginase and isoaspartyl peptidase 1)
- ATF7IP2 (activating transcription factor 7 interacting protein 2)
- ATP6V1D (ATPase H+ transporting V1 subunit D)
- ATP9A (ATPase phospholipid transporting 9A)
- ATXN10 (ataxin 10)
- AURKA (aurora kinase A)
- B3GAT3 (beta-1,3-glucuronyltransferase 3)
- BCAR3 (BCAR3 adaptor protein, NSP family member)
- BCAT1 (branched chain amino acid transaminase 1)
- BCL2L1 (BCL2 like 1)
- BCL6 (BCL6 transcription repressor)
- BMP1 (bone morphogenetic protein 1)
- BNIP3 (BCL2 interacting protein 3)
- BRD4 (bromodomain containing 4)
- BTC (betacellulin)
- C8orf44 (chromosome 8 putative open reading frame 44)
- CACNA1I (calcium voltage-gated channel subunit alpha1 I)
- CCL13 (C-C motif chemokine ligand 13)
- CCNC (cyclin C)
- CCPG1 (cell cycle progression 1)
- CCR10 (C-C motif chemokine receptor 10)
- CCT6B (chaperonin containing TCP1 subunit 6B)
- CD7 (CD7 molecule)
- CD86 (CD86 molecule)
- CDC14B (cell division cycle 14B)
- CDK2 (cyclin dependent kinase 2)
- CEP135 (centrosomal protein 135)
- CES3 (carboxylesterase 3)
- CETP (cholesteryl ester transfer protein)
- CFLAR (CASP8 and FADD like apoptosis regulator)
- CHEK1 (checkpoint kinase 1)
- CHML (CHM like Rab escort protein)
- CHST3 (carbohydrate sulfotransferase 3)
- CIAO3 (cytosolic iron-sulfur assembly component 3)
- DAXX (death domain associated protein)
- DEGS1 (delta 4-desaturase, sphingolipid 1)
- DFFB (DNA fragmentation factor subunit beta)
- DIPK2B (divergent protein kinase domain 2B)
- DMAC2 (distal membrane arm assembly component 2)
- DNAJC9 (DnaJ heat shock protein family (Hsp40) member C9)
- DUSP3 (dual specificity phosphatase 3)
- EED (embryonic ectoderm development)
- EIF4EBP1 (eukaryotic translation initiation factor 4E binding protein 1)
- EPB41L1 (erythrocyte membrane protein band 4.1 like 1)
- ESS2 (ess-2 spliceosome associated protein)
- EXTL3 (exostosin like glycosyltransferase 3)
- FADS3 (fatty acid desaturase 3)
- FAM149B1 (family with sequence similarity 149 member B1)
- FERMT2 (FERM domain containing kindlin 2)
- FGFR2 (fibroblast growth factor receptor 2)
- FIRRM (FIGNL1 interacting regulator of recombination and mitosis)
- FKBP15 (FKBP prolyl isomerase family member 15)
- FOLH1 (folate hydrolase 1)
- FXYD3 (FXYD domain containing ion transport regulator 3)
- GABRG2 (gamma-aminobutyric acid type A receptor subunit gamma2)
- GALNT2 (polypeptide N-acetylgalactosaminyltransferase 2)
- GAS7 (growth arrest specific 7)
- GDF2 (growth differentiation factor 2)
- GFI1B (growth factor independent 1B transcriptional repressor)
- GGTLC2 (gamma-glutamyltransferase light chain 2)
- GNAS (GNAS complex locus)
- GNPDA1 (glucosamine-6-phosphate deaminase 1)
- GPX7 (glutathione peroxidase 7)
- GRIN2C (glutamate ionotropic receptor NMDA type subunit 2C)
- GUCY1A2 (guanylate cyclase 1 soluble subunit alpha 2)
- H2AC8 (H2A clustered histone 8)
- HLA-DRA (major histocompatibility complex, class II, DR alpha)
- HOXC4 (homeobox C4)
- HROB (homologous recombination factor with OB-fold)
- IGF2R (insulin like growth factor 2 receptor)
- IL1B (interleukin 1 beta)
- JMJD6 (jumonji domain containing 6, arginine demethylase and lysine hydroxylase)
- KIFBP (kinesin family binding protein)
- LAGE3 (L antigen family member 3)
- MAPK13 (mitogen-activated protein kinase 13)
- MYL9 (myosin light chain 9)
- NUP93 (nucleoporin 93)
- OPLAH (5-oxoprolinase, ATP-hydrolysing)
- OR7C1 (olfactory receptor family 7 subfamily C member 1)
- OXCT1 (3-oxoacid CoA-transferase 1)
- PAFAH1B3 (platelet activating factor acetylhydrolase 1b catalytic subunit 3)
- PARP2 (poly(ADP-ribose) polymerase 2)
- PGRMC1 (progesterone receptor membrane component 1)
- PPIB (peptidylprolyl isomerase B)
- PPID (peptidylprolyl isomerase D)
- PSME2 (proteasome activator subunit 2)
- QTMAN (queuosine-tRNA mannosyltransferase)
- RETREG2 (reticulophagy regulator family member 2)
- RRP8 (ribosomal RNA processing 8)
- SATB1 (SATB homeobox 1)
- SCP2 (sterol carrier protein 2)
- SLC35F2 (solute carrier family 35 member F2)
- SMYD3 (SET and MYND domain containing 3)
- SNCA (synuclein alpha)
- STAT5B (signal transducer and activator of transcription 5B)
- THAP11 (THAP domain containing 11)
- TOR1A (torsin family 1 member A)
- TRAM2 (translocation associated membrane protein 2)

Set: CPC014 A549 24H-s1222-10.0
